# CPC014 HEPG2 6H-c3930-10.0

Organism: Homo sapiens
Source: Enrichr library LINCS L1000 Chem Pert
Set type: genes differentially expressed after treatment with a drug or compound
Resource: https://clue.io/

Up-regulated or higher (137):
- ADAMTS7 (ADAM metallopeptidase with thrombospondin type 1 motif 7)
- ADCY2 (adenylate cyclase 2)
- ADRA1A (adrenoceptor alpha 1A)
- AFF1 (ALF transcription elongation factor 1)
- ALDH1L1 (aldehyde dehydrogenase 1 family member L1)
- AMPH (amphiphysin)
- APMAP (adipocyte plasma membrane associated protein)
- ARHGAP19 (Rho GTPase activating protein 19)
- ARHGAP22 (Rho GTPase activating protein 22)
- ARHGAP33 (Rho GTPase activating protein 33)
- ARID4B (AT-rich interaction domain 4B)
- ASB4 (ankyrin repeat and SOCS box containing 4)
- ASPN (asporin)
- BICD2 (BICD cargo adaptor 2)
- BRD3OS (BRD3 opposite strand)
- C11orf71 (chromosome 11 open reading frame 71)
- CACNB2 (calcium voltage-gated channel auxiliary subunit beta 2)
- CAD (carbamoyl-phosphate synthetase 2, aspartate transcarbamylase, and dihydroorotase)
- CALU (calumenin)
- CCDC30 (coiled-coil domain containing 30)
- CCDC59 (coiled-coil domain containing 59)
- CCL25 (C-C motif chemokine ligand 25)
- CDC14B (cell division cycle 14B)
- CLCNKB (chloride voltage-gated channel Kb)
- CMAS (cytidine monophosphate N-acetylneuraminic acid synthetase)
- COCH (cochlin)
- COLQ (collagen like tail subunit of asymmetric acetylcholinesterase)
- CPNE6 (copine 6)
- CTRB2 (chymotrypsinogen B2)
- CTSE (cathepsin E)
- DICER1 (dicer 1, ribonuclease III)
- DTNA (dystrobrevin alpha)
- DTX2 (deltex E3 ubiquitin ligase 2)
- EIF5A (eukaryotic translation initiation factor 5A)
- FGFR4 (fibroblast growth factor receptor 4)
- FKBP1A (FKBP prolyl isomerase 1A)
- GSAP (gamma-secretase activating protein)
- HACL2 (2-hydroxyacyl-CoA lyase 2)
- HAVCR1 (hepatitis A virus cellular receptor 1)
- HBB (hemoglobin subunit beta)
- HLA-DRA (major histocompatibility complex, class II, DR alpha)
- HNF4G (hepatocyte nuclear factor 4 gamma)
- HNRNPA3 (heterogeneous nuclear ribonucleoprotein A3)
- HSPG2 (heparan sulfate proteoglycan 2)
- HUS1 (HUS1 checkpoint clamp component)
- IGF1R (insulin like growth factor 1 receptor)
- IL16 (interleukin 16)
- IL22RA1 (interleukin 22 receptor subunit alpha 1)
- INTS9 (integrator complex subunit 9)
- IQCH (IQ motif containing H)
- ITM2B (integral membrane protein 2B)
- KBTBD11 (kelch repeat and BTB domain containing 11)
- KCND3 (potassium voltage-gated channel subfamily D member 3)
- KCNQ2 (potassium voltage-gated channel subfamily Q member 2)
- KDM3A (lysine demethylase 3A)
- KDM4A (lysine demethylase 4A)
- KERA (keratocan)
- KIF18B (kinesin family member 18B)
- KLHL26 (kelch like family member 26)
- KNG1 (kininogen 1)
- KNL1 (kinetochore scaffold 1)
- LMO4 (LIM domain only 4)
- LPAR2 (lysophosphatidic acid receptor 2)
- LRPAP1 (LDL receptor related protein associated protein 1)
- MAPRE3 (microtubule associated protein RP/EB family member 3)
- MARS1 (methionyl-tRNA synthetase 1)
- MPP3 (MAGUK p55 scaffold protein 3)
- NCR1 (natural cytotoxicity triggering receptor 1)
- NFATC3 (nuclear factor of activated T cells 3)
- NOX4 (NADPH oxidase 4)
- NPAS1 (neuronal PAS domain protein 1)
- NPAS2 (neuronal PAS domain protein 2)
- NPEPL1 (aminopeptidase like 1)
- NPHP4 (nephrocystin 4)
- NPHS1 (NPHS1 adhesion molecule, nephrin)
- NPR1 (natriuretic peptide receptor 1)
- NPR2 (natriuretic peptide receptor 2)
- NPR3 (natriuretic peptide receptor 3)
- NPRL3 (NPR3 like, GATOR1 complex subunit)
- NPTN (neuroplastin)
- NPY (neuropeptide Y)
- NR3C1 (nuclear receptor subfamily 3 group C member 1)
- NR4A2 (nuclear receptor subfamily 4 group A member 2)
- NRIP3 (nuclear receptor interacting protein 3)
- OGT (O-linked N-acetylglucosamine (GlcNAc) transferase)
- PATJ (PATJ crumbs cell polarity complex component)
- PDGFRL (platelet derived growth factor receptor like)
- PGGT1B (protein geranylgeranyltransferase type I subunit beta)
- PIP4K2A (phosphatidylinositol-5-phosphate 4-kinase type 2 alpha)
- PLXNB2 (plexin B2)
- POLR2I (RNA polymerase II subunit I)
- POU4F2 (POU class 4 homeobox 2)
- POU4F3 (POU class 4 homeobox 3)
- PPFIBP2 (PPFIB scaffold protein 2)
- PPIA (peptidylprolyl isomerase A)
- PPID (peptidylprolyl isomerase D)
- PPP1R13L (protein phosphatase 1 regulatory subunit 13 like)
- PPP2R5D (protein phosphatase 2 regulatory subunit B'delta)
- PRCP (prolylcarboxypeptidase)
- PRDM2 (PR/SET domain 2)
- PRDX2 (peroxiredoxin 2)
- PRPF4 (pre-mRNA splicing tri-snRNP complex factor PRPF4)
- PSG3 (pregnancy specific beta-1-glycoprotein 3)
- PTMA (prothymosin alpha)
- REEP4 (receptor accessory protein 4)
- RETSAT (retinol saturase)
- RPA1 (replication protein A1)
- RREB1 (ras responsive element binding protein 1)
- RRP12 (ribosomal RNA processing 12 homolog)
- RTN3 (reticulon 3)
- SIGLEC8 (sialic acid binding Ig like lectin 8)
- SPICE1 (spindle and centriole associated protein 1)
- ST8SIA2 (ST8 alpha-N-acetyl-neuraminide alpha-2,8-sialyltransferase 2)
- TAF4 (TATA-box binding protein associated factor 4)
- TAF6 (TATA-box binding protein associated factor 6)
- TANC2 (tetratricopeptide repeat, ankyrin repeat and coiled-coil containing 2)
- TAPBPL (TAP binding protein like)
- TAX1BP1 (Tax1 binding protein 1)
- TBC1D1 (TBC1 domain family member 1)
- TCP10L (t-complex 10 like)
- TCTN1 (tectonic family member 1)
- TFCP2 (transcription factor CP2)
- TGM2 (transglutaminase 2)
- TIMP3 (TIMP metallopeptidase inhibitor 3)
- TM4SF1 (transmembrane 4 L six family member 1)
- TM9SF1 (transmembrane 9 superfamily member 1)
- TMEM62 (transmembrane protein 62)
- UBR7 (ubiquitin protein ligase E3 component n-recognin 7)
- UTP14A (UTP14A small subunit processome component)
- WASHC3 (WASH complex subunit 3)
- ZBTB24 (zinc finger and BTB domain containing 24)
- ZFAND5 (zinc finger AN1-type containing 5)
- ZNF10 (zinc finger protein 10)
- ZNF783 (zinc finger protein 783)
- ZNF79 (zinc finger protein 79)
- ZNHIT2 (zinc finger HIT-type containing 2)
- ZNHIT6 (zinc finger HIT-type containing 6)

Down-regulated or lower (92):
- ABCF3 (ATP binding cassette subfamily F member 3)
- ABCG1 (ATP binding cassette subfamily G member 1)
- ABHD2 (abhydrolase domain containing 2, acylglycerol lipase)
- ADAM3A (ADAM metallopeptidase domain 3A (pseudogene))
- ADAMTS2 (ADAM metallopeptidase with thrombospondin type 1 motif 2)
- ADGRB3 (adhesion G protein-coupled receptor B3)
- ADI1 (acireductone dioxygenase 1)
- ADM (adrenomedullin)
- AKAP10 (A-kinase anchoring protein 10)
- AMZ2 (archaelysin family metallopeptidase 2)
- ANKRD12 (ankyrin repeat domain 12)
- AP4E1 (adaptor related protein complex 4 subunit epsilon 1)
- APC2 (APC regulator of Wnt signaling pathway 2)
- APEH (acylaminoacyl-peptide hydrolase)
- APOC4 (apolipoprotein C4)
- ARMCX6 (armadillo repeat containing X-linked 6)
- ASAP3 (ArfGAP with SH3 domain, ankyrin repeat and PH domain 3)
- ASGR2 (asialoglycoprotein receptor 2)
- ASS1 (argininosuccinate synthase 1)
- ATP5PD (ATP synthase peripheral stalk subunit d)
- ATRN (attractin)
- ATXN7L1 (ataxin 7 like 1)
- BABAM2 (BRISC and BRCA1 A complex member 2)
- BAHD1 (bromo adjacent homology domain containing 1)
- BEND5 (BEN domain containing 5)
- BFAR (bifunctional apoptosis regulator)
- BRCA2 (BRCA2 DNA repair associated)
- C2 (complement C2)
- CACNB1 (calcium voltage-gated channel auxiliary subunit beta 1)
- CAMK2B (calcium/calmodulin dependent protein kinase II beta)
- CAPN1 (calpain 1)
- CASKIN2 (CASK interacting protein 2)
- CASP2 (caspase 2)
- CCL18 (C-C motif chemokine ligand 18)
- CCL5 (C-C motif chemokine ligand 5)
- CD1B (CD1b molecule)
- CD55 (CD55 molecule (Cromer blood group))
- CD81 (CD81 molecule)
- CD86 (CD86 molecule)
- CDHR1 (cadherin related family member 1)
- CDK1 (cyclin dependent kinase 1)
- CEP83 (centrosomal protein 83)
- CGREF1 (cell growth regulator with EF-hand domain 1)
- CIB2 (calcium and integrin binding family member 2)
- CLSTN1 (calsyntenin 1)
- CLUL1 (clusterin like 1)
- CPS1 (carbamoyl-phosphate synthase 1)
- CSTF1 (cleavage stimulation factor subunit 1)
- DDR1 (discoidin domain receptor tyrosine kinase 1)
- DDR2 (discoidin domain receptor tyrosine kinase 2)
- DEPDC5 (DEP domain containing 5, GATOR1 subcomplex subunit)
- DHRS2 (dehydrogenase/reductase 2)
- DHRS7B (dehydrogenase/reductase 7B)
- DIAPH1 (diaphanous related formin 1)
- DKFZP547G183
- EHMT1 (euchromatic histone lysine methyltransferase 1)
- EML3 (EMAP like 3)
- ERG (ETS transcription factor ERG)
- ESRRA (estrogen related receptor alpha)
- ETFDH (electron transfer flavoprotein dehydrogenase)
- EVA1B (eva-1 homolog B)
- EXT2 (exostosin glycosyltransferase 2)
- FAM163A (family with sequence similarity 163 member A)
- FKBP4 (FKBP prolyl isomerase 4)
- GATA3 (GATA binding protein 3)
- GP2 (glycoprotein 2)
- GRIN2C (glutamate ionotropic receptor NMDA type subunit 2C)
- HAT1 (histone acetyltransferase 1)
- HCG4B (HLA complex group 4B)
- HNRNPH2 (heterogeneous nuclear ribonucleoprotein H2)
- INPP1 (inositol polyphosphate-1-phosphatase)
- IQGAP1 (IQ motif containing GTPase activating protein 1)
- KDSR (3-ketodihydrosphingosine reductase)
- KIT (KIT proto-oncogene, receptor tyrosine kinase)
- MISP (mitotic spindle positioning)
- NRIP1 (nuclear receptor interacting protein 1)
- PPIG (peptidylprolyl isomerase G)
- PRB1 (proline rich protein BstNI subfamily 1)
- PRKACA (protein kinase cAMP-activated catalytic subunit alpha)
- PTGS1 (prostaglandin-endoperoxide synthase 1)
- PUM2 (pumilio RNA binding family member 2)
- PVRIG (PVR related immunoglobulin domain containing)
- RAB27A (RAB27A, member RAS oncogene family)
- RETREG2 (reticulophagy regulator family member 2)
- RNH1 (ribonuclease/angiogenin inhibitor 1)
- SOCS2 (suppressor of cytokine signaling 2)
- SUGCT (succinyl-CoA:glutarate-CoA transferase)
- TBP (TATA-box binding protein)
- TOP2A (DNA topoisomerase II alpha)
- UBE3C (ubiquitin protein ligase E3C)
- YJU2 (YJU2 splicing factor homolog)
- ZNF862 (zinc finger protein 862)
